Esmolol (hydrochloride)_SK-MEL-2
Homo sapiens, Harmonizome dataset Tahoe Therapeutics Tahoe 100M Perturbation Atlas

Esmolol (hydrochloride) perturbation in SK-MEL-2 cell line (Tahoe Therapeutics)

Set type: drug perturbation
Association: gene-drug perturbation associations by differential expression of gene following drug perturbation
Measurement: gene expression by RNA-seq

Increased expression (100):
FN1, FNDC3B, FMN1, IMMP2L, IGF2BP2, MSN, PABPC1, ICAM1, FMNL2, FRMD5, SREBF2, PTPN12, FLNA, TENM1, NOTCH2, ANKRD28, AKAP12, SMAD3, EEF2, EP300, NEDD4L, CLIP4, MYH9, MT1X, RPL3,
CXCL8, IL1RAPL1, CD59, RUNX1, MCL1, VMP1, NF1, ARB2A, GPRC5A, LOC112694756, ABL2, PPFIBP1, MT2A, PRELID2, HIVEP2, NAV2, KPNA4, NDRG1, PRKCSH, RTN4, HDAC9, YEATS2, CDK19, RB1CC1, XRCC6,
GBE1, UBE2E1, CD44, RBM25, GLS2, ACBD3, RNF145, ITGB5, CLINT1, POTEF, PCBP2, UBASH3B, TCERG1, RABGEF1, ATP2C1, PUM2, FHIP1A, FAM219A, SETD5, ABI1, NEK7, NKTR, ANKRD1, SLC39A11, IGF2BP3,
CSDE1, SOX6, PUM1, ITCH, CTNNB1, UBA6, ACTN1, OSBPL10, ERBIN, ZNF654, HELZ, OGA, TM4SF1, BIRC6, NPC1, AKAP13, ATP13A3, NDUFA10, PLOD2, TUSC3, ACTR3, EIF4B, UBE2D2, SUCO, YTHDC1

Decreased expression (100):
HSPA5 NLGN1 HSP90AA1 VIM HSP90B1 SERPINE2 PTMA FRMD4A GAPDH IFI6 CCND1 RPL23 HSPD1 RPLP1 RPS6 PARP14 RPL35A RPS8 CFAP20DC STAT1 LSAMP PKM RPL38 HNRNPA2B1 SP100
RPS3 TMSB10 IFIT3 GARS1 B2M CENPF YWHAB RPL34 RACK1 HNRNPU IFIH1 IFI16 RPL31 ASPH AHNAK ENO1 TPM4 MARCKS TMTC2 TPT1 NRG3 BBX PIK3R3 NAP1L1 HSPH1
MSI2 CALM2 INTS6 RPS29 TKT MAP4 ROBO2 LITAF RPS27A DNAJA1 SMG1 RRBP1 NAMPT DIAPH2 PRAME CALM1 RPL37A MAGI3 RPS24 ANKRD11 RPS13 DST PNRC1 TIMP3 IER3
WARS1 MTHFD1L KCNQ5 IFI44L AUTS2 S100A10 CANX PDE4D VDAC1 ATRX RPL10A HMGA2 EIF4G3 HLA-E DPP6 RPLP2 SPDYA HSPB1 ALCAM SPATS2L FTL ATXN1 RPS17 ST13 SAMD9
